# ZBED3

Organism: Homo sapiens
Source: CM4AI KOLF21J CRISPRi Gene Perturbation Atlas, Harmonizome

Up-regulated genes (260):
ABCA10, ADAM11, ADAM22, ADAM29, ADCY2, ADGRV1, AGBL1, AKAP9, ALAD, ALOXE3, ANKRD55, APLN, APOBEC3A, APOL4, ASCL1, ASPM, ATP6V0D2, BRD2, BTN2A1, BTNL9, C11orf16, C12orf71, C1orf167, C20orf204, C22orf42,
C3orf22, CACNA2D4, CAMK2B, CARD6, CATSPERQ, CATSPERT, CBY2, CCDC13, CCDC160, CCDC198, CCDC27, CCL27, CD6, CDCA5, CELA2A, CFAP157, CHTF8, CNTNAP4, CNTRL, COQ6, CPLX4, CRTAM, CRYBB2, CSAG1, CSF1R,
CTSB, CYP2F1, CYP4A11, CYSRT1, DAW1, DCAF12, DCT, DHRS9, DHX35, DLX4, DMBT1, DMBX1, DNAI2, DTHD1, EBF4, EDAR, EHBP1L1, EIF3H, ELAC1, EMC9, ENDOV, EOLA2, EPHA10, ERFL, ERMN,
FAM209A, FAM221A, FAM237A, FAM90A12, FAM9C, FGFBP1, FITM1, FKTN, FOXN4, FXYD3, GATA3, GBP2, GDF6, GGT5, GLT1D1, GMNN, GOLGA8O, GP2, GPATCH2L, GPR20, GPR61, GPR83, GRAPL, GRHL3, H1-6,
H2BC1, H4C8, HBD, HERPUD2, HESX1, HHIPL2, HHLA2, HMGA2, HP, HUNK, IL12A, IL17B, IL18RAP, IL22RA1, ING4, INTS7, ISLR, ITIH6, KCNA1, KCNA4, KCNA6, KCNA7, KCNE2, KIAA0753, KRT17,
KRT3, KRT72, KRT80, KRT9, KRTAP10-2, LAIR1, LDHA, LDLRAD3, LGR5, LIPC, LRRC26, LRRC73, LRRC8C, LUZP4, MBOAT4, MDK, MED1, MED21, MEDAG, MN1, MNX1, MS4A15, MS4A18, MS4A4E, MSLN,
MTCL1, MTDH, MYEOV, MYPN, NDP, NECTIN4, NEU4, NOB1, NODAL, NR1H2, NR1H3, NT5C3A, NT5DC4, OCM, OR10A2, OR14A16, OR2L2, OR51B5, OR52H1, OR6F1, OXNAD1, OXT, PCDHA7, PCDHB14, PDE6A,
PHC2, PI15, PIP5K1B, PLA2G4E, PLVAP, PNOC, PRDM12, PRDM13, PRKD1, PRR29, PRTN3, PRXL2C, PSPN, PTPN13, RAG1, RASAL3, RAX, REN, RGS11, RGS21, RGS4, RGSL1, RIMKLB, ROCK1, RPH3A,
RPS6KA2, RSPO1, RTL8B, S100A3, SALL2, SARNP, SCEL, SCML4, SETSIP, SIAH3, SIX2, SLC23A1, SMCR8, SMIM28, SMIM30, SOWAHB, SOX5, SPATA4, SPATA9, SPEN, SPNS2, SSTR5, ST6GALNAC3, ST8SIA4, SUPT7L,
SYNE2, SYNE3, SYT5, TBC1D3B, TBX15, TDRD9, TENT5C, TF, THRSP, TM6SF2, TMA7B, TMEM106A, TMEM156, TMEM231, TMEM273, TMEM52B, TMIGD2, TNFRSF25, TNNI1, TRIM7, TSKS, TSSK3, TTC23, TTLL13, TTLL8,
UBE2K, UBR5, UCP1, WDFY3, WNT10B, YIPF7, ZMYND10, ZNF37A, ZNF418, ZNF576
